MCF7 CEP-33779 100NM 24H
Homo sapiens, Enrichr library Sciplex Drug Perturbation Signatures 2025

Set type: genes differentially expressed after treatment with a drug or compound
Resource: https://jaspar.elixir.no/

Up-regulated or higher (500):
SPTBN2, CASC3, ARTN, RPL29, PAWR, SLC38A1, RSF1, PTMS, PA2G4, PPP3CA, DENND2C, SF3B1, RAB40C, SEC61A1, DLGAP5, ERBB3, DSTN, GAN, PLIN3, HELZ, CALU, SYTL2, MTSS1, RPL37A, BAZ2B,
POLR1D, PSMD1, DCAF7, APOD, DNM3, ERI3, ABR, RSL1D1, WDR20, CDK6, IDE, COL4A5, CAPN1, RNASE1, CBFA2T2, RABL6, HEXA, CTDSP1, SASH1, DYRK1A, MYO5A, ATXN1, CCNI, ACSL3, NCOA3,
SNX27, AP2S1, MRPL13, PIK3CB, KRABD5, RPS19, ATP5MJ, CLSTN1, ATP5F1E, PCBP2, FGF12, SH3BP5, CTNNA3, SERF2, UBTF, ARHGEF3, DOCK6, ECT2, SPG7, RPL32, MROH1, KLF3, RPS14, KDM5B, RANBP10,
MYBL2, SIN3A, PCM1, SDC4, PLD3, SNRPB, PRDX3, ZDHHC20, CHMP4B, CALM1, XBP1, ZNF786, SPTBN1, NCAM2, VPS72, ABCC1, MAVS, DICER1, MED13L, RPL28, CTBP2, COG4, NAA50, KDM3A, GATAD2A,
LMNA, XPO4, RLF, GABPB2, TULP4, CD47, TRIM33, SLC23A1, MB21D2, NARS2, TMEM150C, TNFRSF12A, ANAPC1, ASCC2, DAAM1, TBK1, CCND1, ATRAID, UGDH, TRPS1, MLLT3, RPS27, BPTF, AKAP9, SRFBP1,
BTAF1, CCNY, RPL10A, LAMTOR1, YWHAZ, USP1, RPL31, AHCYL2, HPRT1, GEMIN5, ZNF254, CTNND2, ENOSF1, PCNX1, NVL, PHF21A, LDLR, P4HB, PTPRE, GOLGB1, FGD4, SIL1, ITM2C, PUM1, ZMYM4,
HACL2, MTR, RUNDC1, COPA, BAIAP2L1, PDCD4, AP1G1, SET, ERRFI1, ARPC4-TTLL3, KANSL1, CLIP1, ANAPC11, SEZ6L2, ZNF148, BRD1, IARS1, RTN3, ATP1B1, RPLP1, SETD2, ADNP2, PRKX, MAP3K20, BCL2L1,
SGMS1, RPS8, SPTAN1, RPS3, EIF3H, ATP9A, RBFOX2, SPTSSB, APPBP2, PMEPA1, ZMYND8, B3GALNT2, GNA14, BMPR2, CERS6, TRPC4AP, KCTD13, H2AZ2, CLPTM1, KIF11, STXBP3, ICA1, B4GALT1, MLEC, CABIN1,
PDE7A, SHTN1, ACBD3, AHNAK, ZNF710, HDLBP, NUCKS1, PTPRA, MAPKAPK2, SLC39A6, HSP90AB1, POTEF, PTEN, ELP2, CADM1, CYRIB, MARCHF7, DNMT1, KDELR1, PRR14L, SSR1, OGA, CSDE1, FAR1, LDLRAD4,
CSNK1A1, ENSA, PARD3, ACACA, RPL7A, AMBRA1, WAC, CCDC125, RAB10, DSCAM, GTF2I, NKTR, RANBP2, ATMIN, HSF1, ZFR, KANK2, DPP9, TFF3, IP6K2, SINHCAF, ECE1, EPS8, SMCHD1, PKN2,
ZBTB20, PTBP3, RCAN2, SLC25A36, HIP1, RAB20, TFF1, DSPP, TRIQK, ERC1, RPRD2, PTPRF, SECISBP2, SRSF4, RPS4X, PLP2, TARS2, UNK, NUP153, ESR1, EMP2, NHP2, CPEB2, SENP5, COMMD10,
RTF2, ARHGAP32, GPRC5A, AK3, PKP4, USP13, TDRD3, LMNB2, ZCCHC14, SS18L1, MAX, APBB2, RPS7, OS9, CALR, FTH1, MKNK2, LTAP1, PACSIN2, TMEM135, BASP1, DNM1L, ARPC2, PATJ, DNAAF5,
NBAS, ULK2, MAP3K13, SRRM1, MTDH, ITGB4, UBR5, POU2F1, RPL13A, FOXP1, PRKDC, RPL12, NFAT5, ZMYM2, TRA2A, TBC1D22A, TIAM1, HLA-E, CDYL2, TANC2, RPL18, TEAD1, TAF1, EEF2, GIPC1,
VPS13C, RNF38, ITGB5, NR2F2, PHF20, ACTN4, UBR2, RERE, MIPOL1, RGS12, CCZ1B, RPL8, MAP4, HS3ST3A1, ANK3, FBXO34, ZDHHC7, FAM234A, OAZ1, VCL, SMYD3, TRERF1, PSEN1, SOS1, TMEM205,
JAK1, RPLP0, HNRNPC, HECTD1, NCAPD2, EPHA4, RPS16, SEMA3C, LONRF2, GRB2, PRR11, TXNIP, NDUFV3, SCD5, RPS29, ADGRG6, ATP2C1, APP, TOPBP1, RPL15, LRP10, SACK1B, KMT5B, HUWE1, LATS2,
SRSF11, DHRS7B, RPL30, IRS1, TMBIM6, MPP2, TENM3, INTS1, MYADM, EIF1, RAB1A, TPM4, TAPBP, ZNF292, TUBA1B, RAB31, RNPS1, LITAF, GATAD1, SEPTIN9, DAND5, WDPCP, DHCR7, REPS1, FBXW11,
ATAD2B, AGR2, USP9X, LRCH3, SLTM, ATP13A1, PDIA3, RAB1B, NRAS, RPS18, PRRC2C, MTHFD1L, TNRC18, TUT7, ARFGEF1, KIAA1191, CREBBP, PABPC1, EEF2K, RDX, MLLT10, NRIP1, ABHD2, LOC102724023, MAP7,
RPS5, TM7SF2, TPD52L2, TLK1, RTN4, RPS2, NKAP, CERT1, CST3, MYO9A, FERMT2, CD9, AAK1, XIAP, PCDH9, SDK1, LPP, COL5A1, ADI1, MTMR3, KPNA6, MYH9, RPSA, TUBD1, RPL19,
RPS17, PREX1, ANKRD28, EPS15, VPS13B, METTL23, ZKSCAN1, PIAS1, EFTUD2, EPRS1, DHTKD1, RPS21, FOXN3, PIK3C2A, CILK1, PTMA, FIGN, COG8, SPTLC2, GID8, TPR, DEPDC5, HSP90B1, COBLL1, CREB1,
ARHGDIA, MLPH, RPS9, H3-3B, MAML3, ICE1, CCSER2, KMT2A, CEP350, TMEM87A, ACTG1, UBA52, KCTD20, DIDO1, FCHSD2, PLEC, KIF1B, TSC22D2, PAN3, SLC4A7, GPBP1, IVD, TTC3, SLC9A7, HOMER1

Down-regulated or lower (499):
ELOVL6, PARP9, ADAM10, KARS1, PPP6R3, PRKG1, ACAP2, GALNTL6, JPT1, PIGM, UBR1, EXOC4, C1QBP, KRT18, HSPA9, ROBO1, UBTD2, SPPL2A, CA8, CDC5L, WDHD1, FZR1, KLHL28, CHLSN, SFPQ,
FASTKD4, CCT6A, CUX1, TJP3, FANCI, LNPEP, GALK1, SPINT2, SORT1, AOPEP, RELA, POLK, REL, SETX, ALCAM, PRKCE, FUT8, MACROD2, RTN4RL1, PCNX4, NRDC, MAP4K4, NEMF, UROS, NPY1R,
SAMD9, SOS2, HNRNPAB, KDM2A, ABAT, MAP4K3, EVL, PIP4K2A, PIK3R1, FLOT1, RIGI, EIF2AK2, MYO9B, BAZ1B, NFATC2, GARRE1, ATP8A2, AK1, DLG5, PPHLN1, EXOC6B, FOXO3, ARPC3, CBR4, CPA6,
VAV2, YWHAE, RAPGEF2, SRPK1, DCDC2, CTBP1, CDYL, PARP14, THRB, FAM120A, ISOC1, ATP2A3, SLC25A16, PRLR, KLHDC4, SREK1, ZNF609, CD151, GTF2F1, NMD3, AGAP1, GTF3C1, CDR2, TOR1AIP2, CAB39,
TRAPPC10, AVL9, EZH2, PDS5B, TSPAN15, JARID2, SLC22A23, CLOCK, NUP155, KIF5B, GNGT1, ANKIB1, GNB1, ITPKC, TAMM41, JUP, MREG, ACBD6, CBX1, MOGS, TCF7L2, WDR62, NUDCD1, PJA2, ARHGAP11B,
GLCCI1, HS6ST1, HERC6, DNAAF9, MIB1, CELSR2, MYO16, RASAL2, CCDC57, NME1, TNPO1, UBE2R2, TRPM4, ATP2B1, CSE1L, HELZ2, SRGAP1, FHIT, PDS5A, PLXND1, TNPO2, HMOX2, PLXDC2, MAP3K7, DCPH1,
SUPT4H1, TMED9, STYXL1, PCDHB16, VTI1A, SGCG, CENPP, KCNK6, LRBA, DCAKD, HNRNPD, TAF7, CNOT4, RMDN1, TM2D1, ETFA, KRT8, DCXR, BRI3BP, RERG, TSPAN14, VCP, LARP1B, PEBP1, TRIP11,
S100A10, STXBP4, EIF4G3, RPLP2, GREB1, UQCC3, SHANK2, MDM2, HIBCH, HSPB1, TASOR2, SURF1, RAD51B, ELOF1, TENT2, PRKD2, MSH3, STAT1, GOLGA2, BBS9, RAD23B, ASAH1, IDH2, TJP1, ASH1L,
MFSD8, RNF213, RHBDF2, FARSA, LYPD6, MED27, ZFC3H1, CCSER1, RAD21, DHX15, RALGPS2, KDM2B, NXNL2, HS6ST3, TRIM27, PITPNC1, LRIF1, CENATAC, ARID5B, RNGTT, CAND1, LARGE1, NCOA6, ITGAV, MALRD1,
RIOK3, PPM1E, GTF3C5, TAF3, ZNF652, TOM1L2, IGF1R, MRTFB, FLNA, RPN1, LGR4, ECPAS, TMEM64, SCLT1, TAOK3, MIDEAS, IFI27, CDC27, PIP5K1A, ZBTB1, BST2, MON2, KLHL27, ARHGAP18, RUNX1,
ATP6V1E1, TASP1, NRG3, ZSWIM6, ZRANB3, MBD5, SPIDR, MYB, LASP1, GSE1, ADARB1, SYT1, SLC9A2, GPC6, COX6A1, ULK4, NR6A1, SLC6A14, SLX4IP, CHFR, HECW2, RGS6, RFX7, EIF3A, STK38,
GNAQ, FKBP4, RBM6, SLC35F5, NSMCE2, TIMP3, PLCB1, TBC1D5, PTPRG, DNMBP, FBXL17, EEIG1, ZNRF3, CCNT1, SSH2, EXOC6, WASHC5, CDC50A, ARFGEF3, SUMO2, SLC44A2, LLGL2, LGALS3BP, ABTB2, CBL,
FBXW7, SLC19A1, PARD6B, DCTN5, LMX1B, NRCAM, DCLRE1C, SKA2, SPATS2, CHCHD3, LMNB1, TET2, WWOX, SIK3, SENP6, RRM2, ANXA11, POLR1A, EIF4G1, ZFHX3, ELAPOR1, SND1, TBC1D32, ARHGAP35, SERGEF,
AKAP13, MAST4, EPC1, STARD13, TAC4, PICALM, ERCC3, ANKS1B, MSI2, GNA12, SLC25A1, APIP, SLC27A4, PPP1R21, HERC2, SYTL4, NIPBL, SP100, ATP6V0E1, SLF2, MOSMO, SHROOM2, SLC2A10, TBC1D15, UBE2L3,
PARP1, SLC39A11, HSP90AA1, MUC1, PCDH7, NAV1, GATA3, POLDIP3, IBTK, SNRPD2, CA12, SLC12A2, CAMKMT, RHOBTB3, BCAS4, PITRM1, ST8SIA4, IGFBP4, VDAC1, LCORL, LPCAT1, EPB41L5, MAP3K2, EPHA6, INPP4B,
DHX57, MARK2, IL17RA, SERPINA3, RAD18, CEACAM5, DEPDC1B, MGAT5, VKORC1L1, ATAD2, RET, RNF223, BRIP1, HSPH1, HSPA8, TMCC1, SRPK2, RPN2, CNOT2, BCAS3, BCL2, DYNC1H1, IL13RA1, NCLN, PRRC2B,
NFXL1, DLG1, HMGB1, OLA1, HLCS, JMJD1C, NALF1, OSBPL11, SAMD4B, INTS4, DTNA, CDK17, HIVEP3, ACLY, BCL9L, SYPL1, ZNRF1, GOLGA4, KRT19, MYO5C, GRHL2, CIAO1, ANKRD12, DENR, THSD4,
RPS6KB1, CUEDC1, SIPA1L3, RAB11FIP1, ZHX2, PBX3, OAS3, SH3D19, ISG15, IER3, FASN, SRSF2, TPD52L1, AP1S1, IGFBP5, SLC6A4, PDZRN3, ABCC5, PKM, RABEP1, PCNT, ZFYVE28, PLXNA4, S100A13, PRKCI,
CHD7, CCDC92, NECTIN2, NUP54, UBL3, CUL2, ALG5, EPB41L2, KATNBL1, CYB561, GMDS, DYNLT1, BSG, TMSB10, PPM1D, KDM3B, DEPTOR, EHMT1, SLC3A2, USP32, ZNFX1, COX8A, PACS1, LMF1, SLCO3A1,
ERLIN1, NHSL1, SULF2, NCAPG2, RNF24, FRMD5, USP37, SAMD12, BRCA1, ANKRD26, ZNF407, PHF14, ABL1, KCTD3, CLTA, DGCR2, DNA2, DENND1B, LRP1B, IFI6, LARP4B, FNDC3A, CLASP1, SEC11A
